CPC014 HT29 6H-BRD-K07877311-10.0
Homo sapiens, Enrichr library LINCS L1000 Chem Pert

Set type: genes differentially expressed after treatment with a drug or compound
Resource: https://clue.io/

Up-regulated or higher (14):
CENPN, CRB1, DPT, EBP, CDK10, PPIA, AKAP13, CCND2, ECEL1, MIIP, PPFIBP2, ATXN2L, ANGPT2, SOX11

Down-regulated or lower (28):
ABCA5 ABCA6 ANK1 ANO10 ATP2B1 AURKA BZW1 CA4 CARMIL1 CBFA2T2 CCL5 CCNB1 DDIT4 DSG2 DTNB GNA11 HDAC6 HLA-DRA HUNK HUS1 ITGA4 LDAH NPRL3 RGS10 SH3BP5
SMNDC1 TMEM242 UBE3C
